# Extracted Cd33 Car Donors GSE93386 1

Organism: Homo sapiens
Source: Enrichr library RNAseq Automatic GEO Signatures Human
Set type: genes differentially expressed between conditions of a GEO RNA-seq study

Up-regulated or higher (250):
AC109631.1, ACTN1, ADORA2B, AFAP1L2, AFDN, APBA1, APBB2, APP, ARID5A, ASB2, ATAD5, ATP8B4, BATF3, BCKDK, BCL6B, BCOR, BHLHE40, BLM, BSPRY, C19orf48P, CAD, CAMK1, CCL1, CCL3, CCL3L3,
CCL4, CCL4L2, CCNA1, CCNI2, CCR1, CD274, CD74, CD86, CDC20B, CDC6, CH17-5A7.1, CPOX, CSF2, CTD-2116N17.1, CTLA4, CYP1B1, CYS1, DHX30, DNAJC12, DNAJC6, DTNA, DUSP10, DUSP2, DUSP5, EGR2,
EIF3CL, ELL2, EML2, ERI1, ESPL1, ETS2, EVI5, EXOSC4, FAH, FAM167A, FAM3C, FOS, FOSB, FOXP3, FUT8, G6PD, GBA1LP, GFI1, GFOD1, GOLIM4, GPR137, GRAMD1B, GRK3, GUCY1B1, GZMA,
GZMB, H1-1, H1-10, H2AC19, HASPIN, HAUS5, HAVCR2, HECW2, HIC1, HIF1A, HK2, HPGD, HROB, HSD11B1, HSP90AB1, HSPD1, IER3, IER5, IFNG, IGFLR1, IL12RB2, IL15RA, IL18R1, IL23A, IL27RA,
IL2RA, IL4I1, IRAK2, IRF2BP2, IRF4, ISL2, ITGA2, ITGAX, ITPR1, JARID2, JUNB, KCNK5, KIF3A, KSR1, LAYN, LTA, LYST, MAFG, MAGI1, MAMLD1, MB, MOV10, MRPL12, MRTO4, MSH5,
MTHFD1, MYB, MYBBP1A, MYH10, MYO1B, NAB2, NBL1, NELL2, NET1, NFE2L3, NFKB2, NFKBIA, NFKBIE, NFKBIZ, NHS, NME1, NOLC1, NR4A1, NR4A2, NR4A3, NTRK1, OAS3, ODAD4, ORC6, P2RY14,
P4HA2, PAICS, PASK, PDCD1LG2, PFAS, PIM2, PIP5K1B, PLAGL1, PLS3, POLA2, PPCDC, PPIF, PPP1R15A, PRDM8, PRDX3P1, PROB1, PSMC1P1, PTBP1, PTCHD3P1, PTGFRN, RASSF4, RDH10, RDX, RELB, RGS16,
RHBDD3, RHEBL1, RP11-114F3.5, RP11-382A20.3, RP11-458D21.5, RP11-474G23.1, RP3-453I5.2, RPAP1, RUMY1, RUMY4, RUSC2, SDC4, SEC14L1, SELENOI, SEPTIN8, SERPINB9, SERTAD2, SHROOM1, SKIC2, SLC19A1, SLC26A4, SLC29A1, SLC41A2, SLC7A5, SLFN11,
SMIM3, SMOX, SNX10, SNX9, SP4, SPAG1, SPIN1, SPRY1, SQSTM1, SSX2B, STAP1, STARD10, SULT1C4, SUPV3L1, SYTL3, TCTN3, TELO2, TIMD4, TIPIN, TMCC2, TMEM178B, TNFAIP3, TNFRSF18, TNFRSF9, TNFSF10,
TNIP1, TONSL, TP53, TRAF2, TRAF3, TRAF4, TRIB1, TTC31, TTC7A, TTLL13, TUBB6, TWNK, TXLNA, ULBP2, UNC119, VARS1, VCAM1, VMP1, WARS1, XRCC3, XXBAC-BPG246D15.9, ZBED2, ZBTB32, ZC3H12C, ZNF730

Down-regulated or lower (250):
RP4-583P15.15, PLEC, HHAT, NBPF19, WTAPP1, IGHV1OR15-1, BBS2, SPMIP8, MTRNR2L6, PITPNC1, PLXDC1, CARNS1, PLAAT4, LDLRAP1, AKTIP, ZYG11B, CLIC3, ENPP4, KLRG1, SGK3, NR1D2, TRIM52, CNTNAP1, MYO5C, ITGA6,
SUSD4, C1orf21, RAP1GAP2, BCL6, BIN2, SYDE2, RPS19P3, RP11-603K19.1, CUX2, PMS2P5, SCML4, FAM171A1, CORO2A, PHLDB2, SH3BGRL, SEPTIN9, RABGAP1, DOCK9, PZP2P, CTD-2207O23.3, ZNF440, FSIP1, MYBL1, GNL3LP1, CTA-963H5.5,
MAP4K4, RP11-363H12.1, MXD4, C1orf162, WASHC2A, RP11-204C16.4, IFNAR2, CASK, FERP1, CERK, H2BC19P, KRABD2, GIPC3, CYP1A1, CTC-559E9.6, SGTB, ENPP7P8, CYTH3, CLEC4M, RP1-224A6.8, TNFRSF10B, RPS20P31, AQP3, CTC-432M15.3, CARNMT1,
TLR1, SNN, FAM117B, SMYD2, RAP2B, NHSL2, RP11-327P2.7, UTP3, KRT17P8, CERKL, RALGPS2, NTNG1, TC2N, CTSO, SLC16A7, RIMBP3, C8orf44-SGK3, FREY1, TRIB2, RASA3, P2RY11, TIGAR, ADAMTS6, TMEM63A, CHD9,
TJP3, CASP1P2, CDON, S100A10, MGAT3, SORL1, TNFSF8, TRIM32, TTC16, ZNF91, FAABTP, SLC39A10, GTF2IRD2B, TRBJ1-1, HIPK3, F2RL1, RP11-96O20.4, AC094019.4, CCR6, GTF2IP1, OGFRL1, AP000275.65, ZNF101, VDAC2P2, CDC42EP3,
TP53INP1, NEURL1B, RNF144B, SANBR, IFNGR2, NACC2, MYO9A, SLC66A3, MEGF9, RGMB, BID, MTCO2P33, DISP3, FCHO2, ATL3, MATK, CD28, SLC46A3, RORA, TTC13, LY75-CD302, IGSF11, USP6NL, PON3, AXIN2,
NR3C2, KB-1980E6.2, ZNF831, GPR155, RASSF3, CTD-2301A4.3, SAMD3, PRR5, KLHL3, CD52, MEGF6, XPC, ADAMTS17, TRIM22, SINHCAFP3, ARL13A, FSD1L, TANC2, ADRB2, HNRNPA1P35, NCKAP5L, TCF7, APBA2, A2M, RBL2,
ZBTB4, ZNF32, PZP, INKA2, LIME1, CPNE2, MAN1A2, DHRS12, SLC68A2P, DIP2C, AL356053.1, RP4-706A16.3, TCFL5, CH17-385C13.2, UBE2FP3, AMIGO1, CDC50A, PIK3IP1, PLXNA4, PYROXD2, DPYD, KCNJ2, SYNE1, RP11-294C11.4, PTGDR,
ZNF630, ATP8B2, TMEM120B, RORC, SAMHD1, ZMAT3, PHLDA3, RTL6, SNTB2, MEOX1, NLRP3, ELL3, SLC40A1, SYNJ2BP, ZBTB38, CYB561D1, IL17RA, CX3CR1, HEPHL1, RMDN2, RUFY3, SYPL1, RESF1, TMCC3, SLC35D2,
UBE2H, LRRC10, KLRB1, PCDHB9, MRPS17P5, TNFSF15, GOLGA7B, PIAS2, STMN3, VN1R83P, NMT2, FKBP5, AC007192.4, ARMH1, ASIC3, PTPRK, CCDC92, DAB1, DYRK2, RIMKLB, ITM2B, EPHA4, HDAC9, MDK, ZNF276

Study: GSE93386
